Gene set: LJP006 A375 24H-fostamatinib-10
Species: Homo sapiens
Database: Enrichr library LINCS L1000 Chem Pert
Set type: genes differentially expressed after treatment with a drug or compound
Resource: https://clue.io/

Up-regulated or higher (49):
ADD3 AKR1B10 ALDH1A1 ARL6IP5 ATM ATP6V0E2 BSG BST2 C1RL CCDC85B CRIP2 EFNA1 EPHX1 FKBP14 GLS GPM6B GRN GUSBP3 H2AC25 HGSNAT IGFBP2 LDOC1 LGALS3BP LTBP3 LXN
MGP MPZL2 MVP NPY1R NUPR1 ORAI3 PBXIP1 PLAAT4 PRAF2 PYCARD RNF144A SHC1 SIDT2 SLC16A4 SLC67A1 SPTSSA SULF1 SULT1A1 TCIM TMT1A TPD52L1 TPP1 TRPS1 TSPAN31

Down-regulated or lower (43):
- CHAC1 (ChaC glutathione specific gamma-glutamylcyclotransferase 1)
- PDHX (pyruvate dehydrogenase complex component X)
- ATF3 (activating transcription factor 3)
- FGFR3 (fibroblast growth factor receptor 3)
- DDX39A (DExD-box helicase 39A)
- F3 (coagulation factor III, tissue factor)
- FABP5 (fatty acid binding protein 5)
- FSTL1 (follistatin like 1)
- IPO5 (importin 5)
- POLE2 (DNA polymerase epsilon 2, accessory subunit)
- S100P (S100 calcium binding protein P)
- SRC (SRC proto-oncogene, non-receptor tyrosine kinase)
- HSD17B11 (hydroxysteroid 17-beta dehydrogenase 11)
- GLUL (glutamate-ammonia ligase)
- MYLK (myosin light chain kinase)
- RUNX3 (RUNX family transcription factor 3)
- COL6A3 (collagen type VI alpha 3 chain)
- DDX21 (DExD-box helicase 21)
- IGHD (immunoglobulin heavy constant delta)
- MARCKS (myristoylated alanine rich protein kinase C substrate)
- PLAC8 (placenta associated 8)
- PPIF (peptidylprolyl isomerase F)
- USP6NL (USP6 N-terminal like)
- SPRY2 (sprouty RTK signaling antagonist 2)
- TPM1 (tropomyosin 1)
- TSPAN8 (tetraspanin 8)
- JUN (Jun proto-oncogene, AP-1 transcription factor subunit)
- WNT5A (Wnt family member 5A)
- GLO1 (glyoxalase I)
- PAICS (phosphoribosylaminoimidazole carboxylase and phosphoribosylaminoimidazolesuccinocarboxamide synthase)
- RGS1 (regulator of G protein signaling 1)
- RPIA (ribose 5-phosphate isomerase A)
- TLCD3A (TLC domain containing 3A)
- CXCL14 (C-X-C motif chemokine ligand 14)
- CEACAM6 (CEA cell adhesion molecule 6)
- KIF14 (kinesin family member 14)
- CRISP3 (cysteine rich secretory protein 3)
- SLC16A3 (solute carrier family 16 member 3)
- MAP7 (microtubule associated protein 7)
- SLCO4A1 (solute carrier organic anion transporter family member 4A1)
- ZEB1 (zinc finger E-box binding homeobox 1)
- KIF20A (kinesin family member 20A)
- S100A2 (S100 calcium binding protein A2)
